Gene list: Genes Down-Regulated In Influence Of REST Knock Down On Expression In HdhQ7 Control Mice GSE42107
Species: Homo sapiens
Database: Enrichr library HDSigDB Human 2021
Study: GSE42107
Set type: gene signatures collected for Huntington's disease research
Resource: https://www.hdinhd.org/

Genes (101):
EDN3, ERO1B, FBXL6, NSMCE4A, BRAP, SPINK5, AGXT, GALNT12, MAGEB4, SEH1L, CYFIP2, GCHFR, TMEM9B, PCYOX1L, MYLK2, HGS, SLC52A3, ZNF667, KASH5, MAGEB2, RAD1, DYNLT1, CDC42SE1, TEDDM1, TSN,
RCN1, PAPSS1, PPP2R5E, TAAR7P, PTPDC1, TSNAXIP1, COA3, ADSS1, EPN2, SLAMF7, HELZ, BLOC1S1, CDKL2, MRPL35, INSL3, PDCL2, PER2, MCOLN1, YBX3, MAGEB6B, TNRC6B, FOXP3, MELTF, JADE3, CCN4,
OR4C15, RPIA, REG3A, ABCA6, OR2AK2, ZBTB33, LDLRAP1, OR11L1, GCC2, VMA21, HEPH, PLIN3, MAGEB6, TMTC1, DIO1, CYLC1, SMOC1, MCIDAS, SBNO1, PLCB4, LMBRD1, PLEC, REG3G, MAGEB1, PKNOX2,
NRROS, IZUMO4, NFASC, LRCH2, PM20D1, TXNRD2, EIF4G2, SP110, SLC2A8, ADAP1, BECN2, BCKDK, PITPNC1, CSNK1D, BMERB1, TCF21, SCP2, MORF4L2, GOLGA7, CALB2, ABCD3, CUX1, RARB, MRPL22, CMTM2,
TAS2R10
